Gene set: Mt1G Luhmes Sensitive Neurotoxicity GSE150005 3
Species: Homo sapiens
Database: Enrichr library RNAseq Automatic GEO Signatures Human
Study: GSE150005
Set type: genes differentially expressed between conditions of a GEO RNA-seq study

Up-regulated or higher (250):
ABHD18, ABR, AC027612.6, AC240274.1, ACIN1, AKAP8L, ALAS1, ANKLE2, ANKRD10, AP000275.65, ARHGAP23, ARID3B, ATF4, ATF5, BCOR, BDKRB2, BMI1, BRI3, BRSK2, BTN2A1, CAMLG, CASC3, CCNB1IP1, CCNG1, CDC42SE1,
CDK5RAP2, CEP57, CEPT1, CERK, CFAP97, CHAC1, CHD2, CHKA, CHN1, CHST8, CLCN6, CLDN4, CPNE3, CREB5, CREBZF, CSRNP2, CTNND2, CTSL, CXCL12, DAB2IP, DDIT3, DDX17, DIP2C, DLG4, DLGAP4,
DOK4, DUSP12, DUSP16, DUSP5, EGFR, EIF2A, EIF4B, EIF5, ELFN2, ELMOD1, ENDOD1, EPHA2, EYA1, FAT1, FHL2, FOXN3, FOXO6, FOXP4, FUT5, FZD6, GADD45G, GIT1, GKAP1, GNAZ, GOLGA8A,
GPC6, GRAMD1A, GRK3, GRK5, GRPEL2, GSE1, GTF2E2, GTF2IRD1, HDGF, HEXB, HRK, HSF1, IFRD1, IGF2BP2, ILRUN, INHBE, INSM1, IRF2BP2, IRX1, ITPRID2, KCMF1, KCNIP1, KCNK3, KCNMB2, KCTD3,
KLHDC10, KLHL36, KMT5A, LARP6, LDLRAD4, LEPR, LSM14A, LUC7L, MAD2L2, MANBA, MAP3K4, MAP3K7, MAPK4, MAPK9, MAPKAPK2, MARK4, MEMO1, MINAR1, MT-ATP6, MT-CYB, MT-ND1, MT-ND2, MT-ND4, MT-ND4L, MT-ND5,
MT1G, MT1M, MTA1, MTATP6P1, MTRNR2L1, MTRNR2L10, MTRNR2L11, MTRNR2L12, MTRNR2L4, MTRNR2L6, MTRNR2L8, MTSS2, NBPF1, NBPF15, NCOA6, NEK4, NEUROD1, NEUROD4, NFAT5, NHLH1, NHSL3, NKD1, NKTR, NPTX1, NR4A1,
NRN1, ODC1, OPN3, OTX2, PAQR3, PARP2, PATL1, PDE10A, PDGFRB, PDLIM3, PEAR1, PEDS1, PHLDA1, PHYHIP, PLEKHA6, PNMA8A, PPARA, PPFIA1, PPM1K, PPP1CC, PPP1R12B, PPP1R15A, PPP1R15B, PRDM4, PRP4K,
PSAT1, QRSL1, RABGGTB, RBM20, RBM39, RCOR3, RHOQ, RHOT1, RHOU, RP11-795F19.5, RP4-559A3.7, RP5-1187M17.10, RPS10-NUDT3, RUFY1, SALL1, SBF2, SCG2, SCN8A, SCPEP1, SF3B1, SH3BP4, SHISAL1, SLC16A9, SLC1A5, SLC25A12,
SLC7A11, SLC9A5, SNAI2, SNRNP48, SNRNP70, SOCS7, SRSF4, SSTR2, ST7, STAU1, STMN4, STX3, SYNGAP1, SYT4, TAF1D, TBC1D25, TBC1D2B, TCERG1, TCF3, TCP10L, TEAD3, TJAP1, TMEM161B, TMEM183A, TNFRSF10B,
TNFRSF19, TPCN2, TSPAN11, TTC17, TTC7B, UHRF2, USP24, USP25, USP28, VCL, VPS54, WAC, WASH6P, WDR1, WDR26, WSCD1, WWC3, XPO1, YES1, ZDHHC6, ZNF205, ZNF251, ZNF496, ZNF581, ZRANB1

Down-regulated or lower (250):
ABHD16B, AC007325.4, ACADS, ACAT2, ACP2, ACY1, AKR1A1, AKR1C1, AKR7A2, ALDH9A1, ANXA6, APH1B, APRT, ARFGAP2, ARRDC4, AS3MT, ASL, ATP9B, ATR, B9D1, BBS4, BMP3, BOK, BTBD17, BZW1,
BZW1P2, C11orf71, C1QL4, CALR, CBR4, CEMIP2, CFAP298, CGREF1, CHCHD7, CHTF8, COX20, CPT2, CREB3L4, CRELD1, CRELD2, CYB5D1, CYB5D2, DBNL, DENND6B, DGCR5, DGCR8, DNAJC22, DNAJC3, DNMT3B, EEF2K,
EID2B, ENOX2, EWSR1, EXOC3L1, EXOC3L4, FAM114A2, FAT4, FBXL8, FBXO9, FGFBP3, FJX1, FNDC5, FOXP2, FOXRED1, FRYL, FUCA1, G6PC3, GABPB1, GALR1, GBA1, GFM2, GLTPD2, GSTZ1, H2BC21, H2BC26,
H2BC8, H3C6, H4C14, HECW1, HMGB1, HNRNPH1, HNRNPM, HNRNPU, HSP90B1, HSPA1B, HSPA5, HYOU1, IDH1, IDH2, IPO5P1, IPO9, JMJD4, JMJD7, KISS1R, KLF10, KLHL35, LANCL2, LBH, LGMN, LHX9,
LIMD2, LMNB1, LRBA, LRRC45, LRRN3, LYSMD4, MANF, MAPK12, MAPKAPK3, MARVELD1, MAT2A, MCM4, ME2, MELTF, METRN, MIR1915HG, MMP16, MRPS16, MT-CO3, MT-ND3, MTG1, MTURN, NAGLU, NAP1L3, NAT14,
NDST4, NDUFA9, NDUFC2, NDUFV3, NETO2, NGFR, NOL3, NPR1, NTRK1, NUDT18, OXLD1, PADI2, PCDH20, PCDHB14, PCYT1B, PDE2A, PDIA3, PDIA4, PDK1, PDPR, PEX26, PGAM2, PHKB, PIGP, PIGW,
PIK3R3, PIM2, PLCG1, PLEKHD1, PLEKHJ1, PMM2, POLA1, POLR3H, POMGNT1, POP1, POP5, PPA2, PPCDC, PPP1R1B, PSPC1, PYCR3, RAB27B, RAB9B, RBM10, RBM12, RBM14, RBM4, RBM5, RETSAT, REX1BD,
RIMKLB, RNF215, RP11-15H20.8, RP11-73M18.2, RSPO3, RWDD2B, SANBR, SCAND1, SCN3A, SDF2L1, SFPQ, SKIC3, SLC25A10, SLC27A3, SLC2A6, SLC33A2, SLC35H1, SLC37A4, SLC38A10, SLC4A7, SLC5A3, SNRPN, SNX17, SNX22, SPRYD4,
SRA1, SRSF6, SRSF8, ST8SIA4, STARD4, TAX1BP3, TBC1D3B, TBC1D3D, TCTA, TDG, TH, THBS3, TIGD2, TIMMDC1, TM7SF2, TMEM129, TMEM14B, TMEM167A, TMEM50B, TMEM80, TMX3, TP53I3, TPM3P9, TRAPPC4, TRIM5,
TUBA1A, TUBA1B, TXNIP, UBC, UBE2Q2, UROS, UTP20, VCP, WDR11, WDR86, WFIKKN1, YDJC, YEATS4, ZC3H4, ZDHHC16, ZNF326, ZNF493, ZNF552, ZNF587B, ZNF688, ZNF708, ZNF772, ZNF781, ZNF789, ZRANB2
